Set: atopic dermatitis skin DOID-3310 human GSE32924 sample 630
Species: Homo sapiens
Database: Enrichr library Disease Perturbations from GEO
Study: GSE32924
Set type: genes differentially expressed in disease samples or models against controls
Resource: http://www.ncbi.nlm.nih.gov/geo/

Up-regulated or higher (331):
PSG7 ALDH1A1 KPLCE PSAT1 LGALSL SPINK5 CTSO HPGDS WIF1 SLURP1 HTATSF1P2 CORIN CDV3 GNPDA2 AASDH SUPT16H LCE1B PRKRA MAMDC2 F3 CLDN8 TP53 XIST MCOLN3 SLC6A9
ABCA12 KRTAP19-1 KLK5 TMEM170B BTBD16 KLF4 ZBTB6 PALMD GPAT3 C5orf46 CD207 INSYN1 SGCG LOC100507273 DDX17 CERS3 KBTBD4 PRR4 PPP3R1 DEFB132 PSAPL1 MS4A2 KRTAP4-6 BTC KRTAP4-8
MAP3K1 RERGL SLC18A2 ABHD12B PCP4 LOC100130476 EZR BLMH HLA-DQB2 SCEL DSG1 C3orf52 CTSV WFDC12 AGR3 GALNT12 KRTAP4-4 KRT33A XGY2 ADGRF4 LOC100288092 HBB GAN NPIPB3 CHP2
LOC101926960 CNGA1 SDR9C7 LOC100506992 PCDHB10 TOP1 CYP39A1 ANG TPRG1 PDGFRL KRTAP3-3 SFRP2 KLK7 IL7 KRTAP4-2 RNASE7 CPZ ZNF134 OGN PTGS1 IGSF10 KRTAP4-12 C1QTNF7 RNF180 PSG4
HHATL SETP4 KRT27 MMRN1 CASQ2 GJB5 PRSS12 FNDC1 LYVE1 HS3ST6 FHL1 TSPAN8 PLN P2RX1 TXNIP TNN SCGB2A1 EMBP1 LOC100509764 PON3 IL37 CPA3 HPGD F2RL1 SPAG1
LORICRIN PLA2G7 SLC1A6 DMKN ANKRD33B MSMB UBL3 JCHAIN NAP1L3 MALAT1 GPRASP1 TMEM116 ALOXE3 NAP1L2 ACADL CLDN23 ARIH1 ALDH3B2 TMEM254 AADACL2 IGFL2 ALDH3A2 EMB LOC100508226 GTF2I
IL38 KANSL1-AS1 CASP14 SCCPDH KRT2 AHNAK HBA1 AQP9 NECTIN4 SERPINB7 KRTAP9-2 DLX5 PDGFC GXYLT2 CPE SP8 GPR34 COL17A1 GREM1 SERPINA12 TNMD PLP1 PPP1R14C IGDCC4 ARHGEF26
KRTAP2-4 FIBIN CDSN TRAM1L1 KRT71 TMEM255A KRTAP3-2 TMEM45A XRN2 MAL2 CARD18 ATP6V1A CHMP4C LCE1E SLC16A10 CDH1 KRTAP17-1 EPHX2 KRTAP4-7 KCNK2 EMX2 KRT77 EFNB2 SVIP CYP2C18
MAB21L3 USP16 SERPINA5 ENPP5 TJP1 BMAL1 ABCA13 DSC1 DGAT2 KRTAP2-1 PSORS1C2 KRT23 MUC15 SERPINB2 IDE CST6 ETV7 CP KRTAP2-2 FLG FOXD1 PRR9 GRHL1 BEX5 H2AC6
KRTAP4-9 KRTAP3-1 IL17D COPG2IT1 ELMOD1 KRT25 HSD11B1 RGS13 OMD NXT2 CLINT1 TEX10 FOS SLC27A2 FLG2 SPRR4 INPP5A AADAC SPEN SRGAP2C LDAF1 KRTAP1-3 C14orf132 SBSN KRTAP1-5
KRTAP9-3 LYZ KANK4 PKP1 LGR5 POF1B GTF2F2 COXFA4L3 PTPN21 ELOVL4 AGTR1 KRT10-AS1 ALKAL2 KRT34 ASPRV1 ANKRD20A9P PLGLA MMP27 KRTAP9-8 RNF146 COCH HLF TMEM200A LOC100289632 BPIFC
CYP2J2 TEDAR KRTAP4-3 DDX6 TMPRSS11E CLDN1 SPRR1A KRTAP4-1 LCE2B SGPP1 H2BC21 KRTAP9-4 TSIX ADAMTSL3 EIF4E3 CRCT1 LY6G6C ANXA9 COBL SPRR1B BCHE MFSD6 DUSP5 GAS7 CNTN1
BEX4 ORMDL3 XKRX GLRX PKIB KRTAP9-9 TSPAN5 XG DNASE1L2 FABP7 LOC100507100 ELOVL3 LOC101927164 HMOX1 PRG4 SLC46A2 LINC01305 NBPF20 KRTAP1-1 ACER1 SERPINB12 ALOX12 H2BC5 ETFRF1 PLAAT1
KRT79 TAC1 MEGF9 EGR3 UPK1A CCDC80

Down-regulated or lower (269):
POLQ, GATC, CHI3L2, IFI6, SLC7A5, MMP12, CSPG4, TTK, LTB4R, ZBED2, CXCL10, POLD1, NEURL2, TMC4, IGFL1, CLEC4G, RAMP3, ZWINT, COG7, KIF14, SPRR2C, RRM2, LOC100288152, NCAPG, PSENEN,
PTTG1, CDCA3, ORC6, C19orf48P, ADIPOQ, LOC100506966, CCDC142, KIF4A, GPR15LG, RPS6KB2, DSG3, TCN1, FLJ21369, SHMT2, ATP13A2, FBXL19, BCKDHA, IGFLR1, ZC3H12A, H19, EIF3C, RELB, S100P, SLX1A, LOC114224,
RPS4Y1, SHCBP1, LRP8, AQP5, METTL1, S100A8, IFI27, FDPSP2, TNC, CDC42EP5, CDH3, PRR5, GPX2, SIGLEC1, NICOL1, APELA, CXCL8, LEP, PNP, LOC100134822, VPS9D1, DLGAP5, LOC100134445, KIF18B, ELMO3,
PPAN, LTF, CCR1, OPLAH, SERPINB4, KIF2C, IRF9, GSDMD, NRTN, CDC25B, NDC80, JMJD7-PLA2G4B, KRT16, TMPRSS4, ANGPTL4, SPP1, ZNF785, PI15, PAQR4, DEFB4A, KRT6A, FOSL1, GZMB, TMEM160, LOC100506728,
MICAL1, MELK, DYNC2I2, PRKY, HMMR, GALNT6, CTSD, LMNB2, ARMC6, USP9Y, RHCG, PEX6, SCO2, GJB2, CD320, DHRS13, CEP55, MAP3K14, DEPDC1B, VSNL1, CBLN2, CDCA5, SECTM1, MMP1, EIF1AY,
SNHG3, COL6A6, SLC38A5, UGT1A9, SAPCD2, SNORA28, KIF20A, FAM238C, FOXM1, LOC644613, ALDH16A1, CDC6, OIP5, SERHL2, TCIRG1, SLC52A1, ECSIT, SELENOO, ANTKMT, PLA2G2A, LITATS1, S100A7, LCE3D, LOC100510495, PTP4A3,
MCM5, TP53I3, NEK2, GPRC5A, S100A12, E2F8, NETO2, UPP1, AKR1B10, THY1, PLVAP, BUB1B, PRMT7, BCL2A1, CENPE, PI3, TRIP13, CCL18, LOC646014, MMP3, COMTD1, CDC20, OLFM4, SELE, DTL,
APOBEC3B, PSMB10, RTP4, CXCL11, SNORA21, UBD, MMP9, CH25H, POLR2J3, LCK, PRSS27, CRLF1, CCNB1, CYP24A1, VMP1, IL7R, UHRF1, KLK9, CYP1A1, KREMEN2, OASL, PPP6R1, IRF7, PSKH1, UBE2C,
IRX4, PRSS53, APOBEC3A, OAS1, PGF, COMP, S100A9, S100A2, ISG15, C5AR1, COL6A5, CXCL1, ZBTB42, PUSL1, TNFRSF12A, WNT5A, CDK10, PSRC1, HP, HTRA3, P2RY2, STYK1, GJB6, PAXX, R3HDM4,
BRCA2, CYP27B1, CKS2, ABCA7, CD52, MVP, PXDN, AOC1, WFDC3, GOLGA7B, SCAND1, SPC25, SPR, TK1, CCL17, HGS, HEATR3, IFI35, ARFGAP1, MRTO4, STRA13, TYMP, MKI67, CCL26, ADAMDEC1,
ALYREF, LOC100287529, CDT1, RBM14-RBM4, KRT6C, KDM5D, PPFIA3, PGGHG, S100A7A, TMEM267, NUF2, NOC4L, CRISP3, FLJ45482, SLX1B, STEEP1, C1orf159, RAVER1, PCLAF
